# CPD001 MCF7 6H-bepridil hydrochloride-10.0

Organism: Homo sapiens
Source: Enrichr library LINCS L1000 Chem Pert
Set type: genes differentially expressed after treatment with a drug or compound
Resource: https://clue.io/

Up-regulated or higher (15):
ADCY1, ALPG, APMAP, ATP6V1E1, BBS9, BTF3P11, CDH17, CDK1, CTBP2, EPHB2, IMPG1, MAU2, NRF1, PTGES, ZNF91

Down-regulated or lower (29):
ACSBG2, ADM, AMIGO2, AMMECR1, ARSD, CCHCR1, CCL4, COASY, CSGALNACT2, CSTF1, DNAH3, DUSP3, EIF2B3, FUBP1, GART, GUF1, HDC, HLA-DRA, HNRNPH2, LSR, MTCL1, NALF2, NOX1, OPLAH, PGRMC1,
PIN1, TEX264, WASHC3, WASHC4
